Organism: Homo sapiens
Source: Enrichr library LINCS L1000 Chem Pert
Set type: genes differentially expressed after treatment with a drug or compound
Resource: https://clue.io/

Up-regulated or higher (19):
- ANXA2P1 (annexin A2 pseudogene 1)
- ANXA2P2 (annexin A2 pseudogene 2)
- AQP1 (aquaporin 1 (Colton blood group))
- ASPN (asporin)
- C5 (complement C5)
- CA3 (carbonic anhydrase 3)
- CCR9 (C-C motif chemokine receptor 9)
- CDC45 (cell division cycle 45)
- CHRNA2 (cholinergic receptor nicotinic alpha 2 subunit)
- COCH (cochlin)
- FUBP1 (far upstream element binding protein 1)
- GBE1 (1,4-alpha-glucan branching enzyme 1)
- IPPK (inositol-pentakisphosphate 2-kinase)
- ITFG2 (integrin alpha FG-GAP repeat containing 2)
- KLHL27 (kelch like family member 27)
- LPGAT1 (lysophosphatidylglycerol acyltransferase 1)
- PLA2G2E (phospholipase A2 group IIE)
- POU3F2 (POU class 3 homeobox 2)
- TM4SF1 (transmembrane 4 L six family member 1)

Down-regulated or lower (15):
ADRB3, B4GALT7, BEX4, CD69, COL8A1, DPT, DPYD, HHEX, HPCAL4, PLEKHH3, PSMC6, PVRIG, ZNF821, ZNF83, ZNF862

Gene set: CPC004 PC3 6H-promazine hydrochloride-10.0
